# FPR1

Organism: Homo sapiens
Source: Enrichr library LINCS L1000 CRISPR KO Consensus Sigs
Set type: genes differentially expressed after knockdown, knockout, mutation or overexpression of the named gene
Resource: https://maayanlab.cloud/sigcom-lincs/#/Download

Up-regulated or higher (241):
RAPGEF2, SLC2A1, ANKRD27, ARG1, SRD5A1, ANKS1A, AVL9, NBEAL2, KRT6B, LGALS3BP, TIA1, PPP1R16B, NDC80, APOL3, FAM3C, CBS, CPOX, QSOX1, SFN, UGDH, IGFBP4, CDH1, TLE4, NUCB1, PDGFRA,
COLEC11, TARBP1, IGF2BP3, ADARB1, XPO7, SPRY1, LRRC17, CREB3L2, NSG1, HEPH, NETO2, VSNL1, HNRNPA3, RPS4Y1, JCHAIN, NTRK2, IFI6, CSGALNACT1, GALNT10, KCNAB2, NES, BTBD3, KRT1, ITSN2, STK10,
ADCY3, FANCL, HERC2, RNF11, PBX1, TRIM14, WT1, GBP1, ISLR, TRMT1L, LAP3, UBE2L6, CCL21, NCAPD3, MPRIP, CBR4, SFRP1, ZNF331, BCAM, KANK1, TAGLN, DSG3, CXCL9, FABP4, SEMA3C,
FECH, TMEM41B, PIGN, CSRP1, SORL1, GREB1, RBBP8, CDC7, SPARCL1, CD320, PTDSS1, TIE1, SPRR2B, HMG20A, NRIP1, ADD3, HOPX, XK, MX1, SAMSN1, AKR7A2, C7, IFI27, TP53I3, ANXA6,
LTBP2, ERLIN2, ALDH5A1, ASPM, STON1, TARDBP, PCP4, OPN3, DTL, ISOC1, PODXL, TBC1D2B, SFRP4, SRGN, OASL, ADAR, FBLN1, PPP1CB, BST2, NR2F1, PCYOX1L, PIGB, COL14A1, RPIA, TBX2,
AKR1B10, MATN2, TCF21, PLS3, KANK2, NEK7, KRT16, SUCO, IFI44L, GCH1, OAS1, LSM5, ICMT, GPX2, AREL1, PNPLA6, ENOPH1, XCL1, CERS6, MYH10, TMEM106B, SMCHD1, ZMIZ1, ACAP2, ID3,
ALB, DCK, NDRG1, PKN2, SPRR1A, MAGED2, PLXNA2, CA12, TNS1, MINPP1, OGN, ACOT7, ATP11B, KRT14, FBXO21, CDC20, PANK3, IFI44, CTNND1, SERPINB3, C1QA, RSAD2, PKP1, HERC6, SEH1L,
MAD2L1, IFI35, PRC1, GIPC2, LAMC1, GPC3, LPCAT4, PRSS3, PAFAH1B1, ABCC1, ID4, ZNF589, XYLT1, IFIH1, SLC25A24, SERPINB9, NR2F6, TSPAN7, KIF14, KRT6A, TMEM106C, IFIT1, SERPINI1, GJA1, USP1,
NUCKS1, LYPD3, HDAC1, TMEM14A, DDX60, BCR, OAS2, SNX1, PPM1F, ISG15, HERC5, AKR7A3, CRYBG1, MELK, HAL, MEIS1, OAS3, UBE3B, PLSCR4, NEFM, DOCK10, NBL1, SLC35E2B, SERPINB4, SPRR1B,
LIPA, ANP32E, SMG7, RGS4, CD38, GBP2, XAF1, CXCL11, CD69, SIDT2, MICALL1, DLK1, HPGD, ID1, CRABP2, UPK1A

Down-regulated or lower (243):
GLUL, TCEAL9, RXYLT1, MXRA5, BEX4, SEC14L2, CYBB, TNFRSF12A, SSX1, CHI3L2, HOXB6, GNA11, TNFSF13, PGGHG, HNMT, BAG3, E2F2, LIMCH1, ACTA1, S100A10, TCIM, TGFBI, RCBTB2, GALNT14, NSA2,
KLF2, NME5, PRKAR2B, SLN, POPDC3, MNDA, FGF13, BASP1, NBEA, SLC1A3, DEPTOR, ASS1, ZIC1, MCAM, ODAM, CDC14B, COBL, KCNJ16, DNAJB9, CDC42, DBI, FADS3, S100A11, CADM1, SIGLEC15,
TOX3, RBPMS, PTER, CRYAB, PLEKHB1, HSPA6, MAFB, FHL1, TFPI2, CD58, PTX3, LTF, PSAP, EIF2S3, NREP, PPM1H, WFDC2, RGS10, TUBB2A, LITAF, FPR1, AK4, GPATCH2, GRB7, OLR1,
SPR, PLCB4, CYP1A1, PLAAT4, CST1, SEC61B, PIP, EIF3H, ATP5PD, CA2, SHTN1, SDC2, GSTZ1, COL11A1, ELL2, TSC22D1, THBS4, ATP1A2, SLC4A4, LMCD1, BTG1, F3, TPD52L1, ADIPOQ, ADAMTS1,
STEAP3, SPOCK1, MMP10, NPY1R, RBMS1, DHRS9, REEP1, FCN1, PPP1R1A, PDE4DIP, MMP7, DDIT3, C5AR1, PCBP2, SYBU, PLAUR, CHRDL1, MT1X, ACLY, DEFB1, ZBTB18, PDZK1, SOX9, AP1S2, CPVL,
PDGFA, EDN1, STARD13, COL15A1, TSPAN1, NKX3-1, COX7A1, FXR1, PGAP3, PMP22, ARPP19, PLAAT3, CTSZ, MT2A, REG1A, ABCC3, TNFAIP2, RAB32, CST4, CITED2, PLK2, CRK, MLF1, IQCK, PTGES,
KRT7, YBX3, CRIP1, DUSP10, LTB, DIXDC1, GDE1, TNC, BEX1, S100A8, TRAM1, FADS1, KLF9, NXN, SLC25A46, GPRC5B, ATP6V1G1, TNFSF10, DNAJC7, CD14, ZDHHC11, ST18, CRAT, SORBS1, DSTN,
CXCL1, SCD5, DNAJC1, GNAS, CYP1B1, COBLL1, IL6ST, HMOX1, EPS8, LZTFL1, AXL, AK1, MAP4K4, ASRGL1, DPP4, ARHGAP29, G0S2, CNR1, CXCL8, STATH, CORO1C, CAP2, FRS2, TNFRSF11B, ETNPPL,
STC1, IL17RB, ATF3, TIMP4, OSMR, PLIN1, HSPA1A, RNASE2, OGFRL1, UCP2, ALOX5, CXADR, CCDC86, SCGB2A1, ACSL1, OLFML2B, CCP110, TPPP3, MITF, MAB21L1, AGR2, KLF6, L1CAM, TMC5, NAMPT,
VCAN, POSTN, FN1, PSMA7, ADAMTS5, S100A9, ANXA2, RETREG1, GPX4, CX3CR1, LYN, FOXG1, DHDDS, BIN1, DKK1, TMEM47, RAI14, KHDRBS3
